Organism: Rattus norvegicus
Source: Enrichr library DrugMatrix
Set type: genes differentially expressed in rat or human cells and tissues after a compound
Resource: https://ntp.niehs.nih.gov/drugmatrix/

Up-regulated or higher (303):
Gsta2, Hmgcr, Pnp, Rbm10, Uqcrc2, Tpt1, Ssr1, Rpl12, Prdx2, Asgr1, Vdac2, Rbis, Cdc42, Serpind1, Hadh, Acox2, Coa5, Lamp2, C4bpa, Wsb2, Sqor, Psme1, Zfp36, Abcc6, Ivns1abp,
Tmem254, Arf4, Hsd17b2, Sdc2, Mrfap1, Enc1, Hmgcs1, Tgoln2, Prph, Prdx1, Fbxw5, Dynll1, Adtrp, Rps6, Tm4sf4, Stbd1, Ctsc, Pts, Adh4, Fah, Fmo1, Klf15, Atp5f1a, Itih3, Lurap1l,
Gstp1, Usp2, Ccdc80, Tfrc, Minpp1, Tmed9, Prkar2a, Dusp7, Ppp2r1b, Rdh16, Ndel1, Rack1, Mgat3, Csad, Cldn3, Slc38a2, Bri3, Tsc22d3, Clcn1, Cyp3a23-3a1, Serp1, Vdac3, Serping1, Havcr1, Rps20,
Orm1, F5, Enpp2, Copa, Klkb1, Ap2m1, SULT1C1, P4hb, Ugp2, Slc27a2, Serpina11, Maob, Ghdc, Pdia4, Lgals8, Ddc, Acox1, Atp6ap2, Serpina10, Gck, Stt3b, Snx5, Araf, Lcn2, Npm1,
Tmem97, Clu, Gjb1, Sult2a1, Ccl22, C3, Mfsd2a, Pon2, Adamts1, Mtpn, Akr7a3, Osbpl9, CES5, Slc10a1, Hspa5, Acsl1, Hrg, Acsl4, Pck1, Atp5pb, Slco1a1, Per1, Ddx6, Slc38a4, Stard7,
Lbp, C9, Tmed7, Cltc, Sod1, Acads, Chst10, Gys2, Ywhah, Ak3, Swi5, C1qbp, Rfc1, Ugdh, Os9, Ssr2, Tsku, Tob2, Gstt3, Srm, Pdia3, Ammecr1l, Prelid1, Nlgn2, Phb2,
Sod2, Cp, Sparc, Cr1l, Gars1, Nnt, Dstn, RGD1565157, Slc40a1, Fmo3, Pfkfb1, Serpina3c, Itih4, Adora3, Cpq, A2m, Rps8, Fgb, Rpl23, Serpina3n, Ang, Etnk1, Sec11a, Pgrmc1, Ces1c,
Gpnmb, Canx, Copz1, Cpt1a, RGD1564906, Plpp5, Tcp1, Tat, Sds, Hadhb, Pgam1, Slc2a2, Tmed10, Lyve1, Gstm1, Cdc42ep4, Ephx1, Mtarc2, Nomo1, Nr0b2, G6pc1, Nme2, Adh1c, C4bpb, Vps25,
Rpl29, Fam111a, Myadm, Rpl10a, Apcs, Depp1, Rnf19a, Herpud1, Plpp3, Fads1, Cyp2c11, Nedd4, C1qb, Churc1, Spcs3, Gda, Clic2, Rps3a, Fmo5, Il6r, Nr1i2, Stradb, Hao2, Slc38a3, Plg,
Sult1a1, Ube2b, Copb2, Tceal9, Hspa8, Rbbp7, Hacl1, Atp5mc2, Mtarc1, Calm2, Slc25a3, Alb, Abcc2, Pyroxd2, Msmo1, Tmed2, Aldh6a1, Sdcbp, C5l1, Cyp2c22, Rpl6, Alad, Mag, Stard10, Icam1,
Cdip1, Slc4a4, Hp, Ugt2b15, Nr1h4, Fkbp1a, Mpst, Hnrnpk, Creld2, Sypl1, Klf9, Zfp354a, Thada, Glod5, Nipsnap3a, Copg1, Hnrnpm, Dsp, Cyb5a, Banf1, Cyp7a1, Eif4g2, Cfi, Apoc1, Tmem176a,
Dnajc3, Kdelr2, Snrpel1, Acta2, Eif2b4, Serpina3m, Ca3, Cfl1, Stap2, Rpl10, Fabp1, Cpb2, Tgm2, Pxmp4, Ankrd46, Akr1c14, Slc37a4, Alas1, Irak1, Zfp189, Xpo7, Dpyd, Nop9, Golga7, Jade1,
Glul, Pgap2, Vmp1

Down-regulated or lower (297):
Abhd17c, Acaa1b, Acaa2, Acaca, Acad8, Acadl, Acadvl, Acss2, Adi1, Akr1d1, Aldh3a2, Amfr, Anapc11, Aox1, Apoa1, Apoa2, Apoa5, Apoe, Arf5, Arl1, Atp5f1c, Atp5f1d, Atp5mc1, Atp5mc3, Atp6v0b,
Azgp1, Baat, Bcas2, Bckdhb, Bmal1, Bola1, Bsg, Btf3, C10h5orf15, C18h18orf32, Camk1, Carhsp1, Cavin3, Cbs, Ccdc86, Ccl6, Ccs, Cd14, Cd74, Cdc50a, Cdo1, Cela1, Cideb, Clp1, Clpx,
Cmbl, Comt, Cops9, Cox7a2l, Cox7b, Cpne8, Crb3, Cth, Ctsh, Cxcl1, Cxxc5, Cyp2a2, Cyp2c6, Cyp3a18, Cyp51, Dcxr, Dexi, Dgat2, Dmgdh, Dohh, Dusp2, Ebpl, Eci3, Eef2, Ehhadh,
Ei24, Eif2s1, Eif2s2, Eif3g, Eif4a1, Ephx2, Etfb, Ethe1, Fabp7, Fads2, Fahd2a, Fam162a, Fasn, Fbp1, Fbxo9, Fetub, Fndc3a, Fndc3b, Ftcd, G0s2, G3bp2, Gadd45a, Gadd45gip1, Gamt, Gbe1,
Gc, Gcgr, Gch1, Gckr, Gdi2, Gls2, Gnmt, Gnpnat1, Grhpr, Grpel1, Gsta3, Haao, Hmga2, Hsd17b6, HSD3B, Hspe1, Id2, Id3, Insig2, Irf1, Isca2, Ivd, Kank1, Kat2b, Kcna2,
Khk, Kynu, Lage3, Lamtor2, Laptm4b, Lcat, Ldha, Ldhal1, Lhpp, LOC120101643, LOC302085, Lrp1, Macrod1, Mal2, Manf, Map2k5, Mcee, Mgat2, Mgmt, Mgst1, Mpnd, Mrpl15, Mrpl16, Mrpl43, Mrpl9,
Mrps23, Mrps24, Msrb1, Nap1l4, Ndufa5, Ndufb11, Ndufb8, Ndufs7, Ndufv2, Nfe2l2, Nit2, Notch2, Nptxr, Nr1h3, Nrep, Nubp1, Oaf, Osgin1, Pacsin3, Pah, Palm2akap2, Parp16, Pcbp1, Pdk1, Pdk4,
Pecr, Pemt, Perp, Pfdn1, Pfdn5, Pgap6, Pgk1, Pgrmc2, Pklr, Plbd2, Plk2, Plrg1, Pmvk, Pnrc1, Pon1, Popdc2, Ppa1, Ppp1ca, Ppp1r3c, Prdx4, Prkd3, Proc, Prodh1, Prodh2, Psma4,
Psma5, Psmb3, Psmb4, Psmd3, Psmd4, Puf60, Pxmp2, Rab11a, Rab38, Rab5if, Rarres2, Rbp1, Rcl1, Rdh11, Retsat, RGD1309362, RGD1561181, RGD1565889, Rhog, Rnase4, Rnaset2, Rnls, Rpl39, Rpp14, Rps10,
Rps11, Rps15, Rps17, Rps19, Rpsa, Rrp7a, RT1-Da, S100a16, S100b, Sar1b, Sccpdh, Scp2, Scrn2, Sdf2l1, Sdf4, Sdhb, Sec23b, Secisbp2l, Selenoi, Selenop, Selenow, Sert1, Shfl, Sigmar1, Slc19a2,
Slc22a1, Slc22a18, Slc34a2, Slc66a2, Slco2b1, Smad5, Smim14, Snrpb, Spp2, Stac3, Stat3, Stx18, Sult1e1, Tacr1, Taldo1, Tars1, Tbca, Timm10, Timm8a1, Tmem11, Tmem14c, Tmem205, Tmem256, Tmem53, Tmt1a,
Tprg1l, Trir, Tsc22d1, Tst, Ttc1, Ttc13, Tubb4b, Txn1, Ubl3, Ubqln1, Upb1, Uqcc2, Use1, Vegfa, Vkorc1, Vps29, Wbp1l, Wbp2, Wfdc2, Yipf1, Yrdc, Zfp36l1

Gene list: Interleukin 6-0.125 mg/kg in RSA/Saline-Rat-Liver-0.25d
